Organism: Homo sapiens
Source: Harmonizome dataset LINCS L1000 CMAP Chemical Perturbation Consensus Signatures
Set type: small molecule perturbation
Association: gene-small molecule associations by differential expression of gene following small molecule perturbation
Measurement: gene expression by L1000 assay

Increased expression (8):
- TGFBR2 (transforming growth factor beta receptor 2)
- WASF2 (WASP family member 2)
- CCR7 (C-C motif chemokine receptor 7)
- CCR6 (C-C motif chemokine receptor 6)
- S1PR1 (sphingosine-1-phosphate receptor 1)
- P2RY10 (P2Y receptor family member 10)
- EPAS1 (endothelial PAS domain protein 1)
- RHOBTB1 (Rho related BTB domain containing 1)

Decreased expression (6):
- RNF167 (ring finger protein 167)
- EMD (emerin)
- EPHB2 (EPH receptor B2)
- CDHR1 (cadherin related family member 1)
- FMR1 (fragile X messenger ribonucleoprotein 1)
- DNASE1L2 (deoxyribonuclease 1 like 2)

Gene set: BRD-K30723822
